CPC014 MCF7 6H-BRD-U29336476-10.0
Homo sapiens, Enrichr library LINCS L1000 Chem Pert

Set type: genes differentially expressed after treatment with a drug or compound
Resource: https://clue.io/

Up-regulated or higher (111):
- TEAD3 (TEA domain transcription factor 3)
- COPS8 (COP9 signalosome subunit 8)
- ITGA2B (integrin subunit alpha 2b)
- BAX (BCL2 associated X, apoptosis regulator)
- STX1A (syntaxin 1A)
- BAP1 (BRCA1 associated deubiquitinase 1)
- HEXB (hexosaminidase subunit beta)
- STUM (stum, mechanosensory transduction mediator homolog)
- TRIM13 (tripartite motif containing 13)
- C2CD2L (C2CD2 like)
- TLL2 (tolloid like 2)
- CYBB (cytochrome b-245 beta chain)
- CYP4F11 (cytochrome P450 family 4 subfamily F member 11)
- ENSA (endosulfine alpha)
- ACAT2 (acetyl-CoA acetyltransferase 2)
- AAK1 (AP2 associated kinase 1)
- MEAK7 (MTOR associated protein MEAK7)
- PKP3 (plakophilin 3)
- CNOT1 (CCR4-NOT transcription complex subunit 1)
- IKBKB (inhibitor of nuclear factor kappa B kinase subunit beta)
- CIZ1 (CDKN1A interacting zinc finger protein 1)
- KIF15 (kinesin family member 15)
- IDH3G (isocitrate dehydrogenase (NAD(+)) 3 non-catalytic subunit gamma)
- AMHR2 (anti-Mullerian hormone receptor type 2)
- ABCC3 (ATP binding cassette subfamily C member 3)
- KCNA2 (potassium voltage-gated channel subfamily A member 2)
- SPDEF (SAM pointed domain containing ETS transcription factor)
- CAMK2B (calcium/calmodulin dependent protein kinase II beta)
- RALBP1 (ralA binding protein 1)
- COLGALT2 (collagen beta(1-O)galactosyltransferase 2)
- HIF3A (hypoxia inducible factor 3 subunit alpha)
- CCKBR (cholecystokinin B receptor)
- C1QB (complement C1q B chain)
- COPZ2 (coat protein complex I subunit zeta 2)
- FBXL12 (F-box and leucine rich repeat protein 12)
- CDKN2D (cyclin dependent kinase inhibitor 2D)
- RAB3GAP2 (RAB3 GTPase activating non-catalytic protein subunit 2)
- IFT122 (intraflagellar transport 122)
- WWC2 (WW and C2 domain containing 2)
- KCNJ12 (potassium inwardly rectifying channel subfamily J member 12)
- KIR3DL1 (killer cell immunoglobulin like receptor, three Ig domains and long cytoplasmic tail 1)
- CCND2 (cyclin D2)
- DNAJC22 (DnaJ heat shock protein family (Hsp40) member C22)
- CNPPD1 (cyclin Pas1/PHO80 domain containing 1)
- COL18A1 (collagen type XVIII alpha 1 chain)
- APBB2 (amyloid beta precursor protein binding family B member 2)
- CMTM6 (CKLF like MARVEL transmembrane domain containing 6)
- TP53AIP1 (tumor protein p53 regulated apoptosis inducing protein 1)
- CLU (clusterin)
- ZXDC (ZXD family zinc finger C)
- GGA2 (golgi associated, gamma adaptin ear containing, ARF binding protein 2)
- ATP6V0A2 (ATPase H+ transporting V0 subunit a2)
- AHCY (adenosylhomocysteinase)
- ITCH (itchy E3 ubiquitin protein ligase)
- ARMC6 (armadillo repeat containing 6)
- TAF9B (TATA-box binding protein associated factor 9b)
- EI24 (EI24 autophagy associated transmembrane protein)
- LTBP4 (latent transforming growth factor beta binding protein 4)
- NOP14-AS1 (NOP14 antisense RNA 1)
- LIMCH1 (LIM and calponin homology domains 1)
- COCH (cochlin)
- PRPF18 (pre-mRNA processing factor 18)
- ZNF430 (zinc finger protein 430)
- KCNQ1 (potassium voltage-gated channel subfamily Q member 1)
- ODR4 (odr-4 GPCR localization factor homolog)
- AMDHD2 (amidohydrolase domain containing 2)
- DHRS12 (dehydrogenase/reductase 12)
- CD46 (CD46 molecule)
- PNP (purine nucleoside phosphorylase)
- UCP3 (uncoupling protein 3)
- PPP6R1 (protein phosphatase 6 regulatory subunit 1)
- OGFRL1 (opioid growth factor receptor like 1)
- POU3F2 (POU class 3 homeobox 2)
- RETREG2 (reticulophagy regulator family member 2)
- ALMS1 (ALMS1 centrosome and basal body associated protein)
- CEP76 (centrosomal protein 76)
- CYP2E1 (cytochrome P450 family 2 subfamily E member 1)
- DAPK1 (death associated protein kinase 1)
- C1QA (complement C1q A chain)
- ZSCAN5A (zinc finger and SCAN domain containing 5A)
- ZXDB (zinc finger X-linked duplicated B)
- EIF2B3 (eukaryotic translation initiation factor 2B subunit gamma)
- ZWILCH (zwilch kinetochore protein)
- DENND5B (DENN domain containing 5B)
- APPBP2 (amyloid beta precursor protein binding protein 2)
- CLEC10A (C-type lectin domain containing 10A)
- KRT5 (keratin 5)
- GOLGA1 (golgin A1)
- SNHG20 (small nucleolar RNA host gene 20)
- ULK2 (unc-51 like autophagy activating kinase 2)
- PPIA (peptidylprolyl isomerase A)
- NCKAP1 (NCK associated protein 1)
- PAGR1 (PAXIP1 associated glutamate rich protein 1)
- BCL7C (BAF chromatin remodeling complex subunit BCL7C)
- HAB1
- CDC42BPA (CDC42 binding protein kinase alpha)
- CEP68 (centrosomal protein 68)
- ZSWIM1 (zinc finger SWIM-type containing 1)
- UBE2C (ubiquitin conjugating enzyme E2 C)
- ARMH3 (armadillo like helical domain containing 3)
- GHR (growth hormone receptor)
- DCAF6 (DDB1 and CUL4 associated factor 6)
- COPS7B (COP9 signalosome subunit 7B)
- STAC (SH3 and cysteine rich domain)
- OGT (O-linked N-acetylglucosamine (GlcNAc) transferase)
- P4HA2 (prolyl 4-hydroxylase subunit alpha 2)
- LAMP2 (lysosome associated membrane protein 2)
- ATG4A (autophagy related 4A cysteine peptidase)
- CFH (complement factor H)
- ZWINT (ZW10 interacting kinetochore protein)
- MIA2 (MIA SH3 domain ER export factor 2)

Down-regulated or lower (82):
BEGAIN, CD7, ATP2A3, CEMP1, JADE2, KCNK15, ACTR2, ZNF839, BCAR3, TCERG1, DLGAP4, DMAC2L, TFDP1, ATP6V1D, CBS, TXNL4B, DAXX, CLIC3, CEP131, B4GALT1, CNN3, ENDOD1, TSPAN3, ZMIZ1, EIF2AK1,
ZZZ3, ABO, CNDP2, IARS2, ARNT2, B3GNT1, GNPDA1, NUSAP1, ARHGAP25, DMP1, AGK, ANKHD1, CREBBP, CORO2B, AGXT, CDK5RAP3, TRAPPC6A, NR5A2, MNAT1, CTTN, TMCO1, TSR3, CMKLR1, POLR1HASP, ARHGEF17,
JMJD6, FILIP1L, TBC1D1, EDA, ZNF93, DMTF1, CASP3, COPB2, PCM1, ZZEF1, ZP2, ADK, DOK4, HLA-DRA, CCDC68, BECN1, GAR1, CISD1, EPHA3, ARID4B, CACNA1I, ERG28, PLA2G15, RAB3GAP1, YRDC,
ZNF84, ERAP1, RECK, ZYX, FBXL5, GPR161, ASPN
